Gene set: LJP009 HA1E 24H-dabrafenib-1.11
Species: Homo sapiens
Database: Enrichr library LINCS L1000 Chem Pert
Set type: genes differentially expressed after treatment with a drug or compound
Resource: https://clue.io/

Up-regulated or higher (38):
- ASNS (asparagine synthetase (glutamine-hydrolyzing))
- CA2 (carbonic anhydrase 2)
- CASP1 (caspase 1)
- CDKN1A (cyclin dependent kinase inhibitor 1A)
- CHAC1 (ChaC glutathione specific gamma-glutamylcyclotransferase 1)
- CHD1L (chromodomain helicase DNA binding protein 1 like)
- CTSK (cathepsin K)
- DDIT4 (DNA damage inducible transcript 4)
- DDX42 (DEAD-box helicase 42)
- EIF4EBP1 (eukaryotic translation initiation factor 4E binding protein 1)
- H2AC6 (H2A clustered histone 6)
- ID1 (inhibitor of DNA binding 1)
- ID3 (inhibitor of DNA binding 3)
- IGFBP6 (insulin like growth factor binding protein 6)
- IVNS1ABP (influenza virus NS1A binding protein)
- LXN (latexin)
- MTHFD2 (methylenetetrahydrofolate dehydrogenase (NADP+ dependent) 2, methenyltetrahydrofolate cyclohydrolase)
- NETO2 (neuropilin and tolloid like 2)
- NIBAN1 (niban apoptosis regulator 1)
- NR1H2 (nuclear receptor subfamily 1 group H member 2)
- NRIP1 (nuclear receptor interacting protein 1)
- OAT (ornithine aminotransferase)
- OGT (O-linked N-acetylglucosamine (GlcNAc) transferase)
- PCK2 (phosphoenolpyruvate carboxykinase 2, mitochondrial)
- PDGFD (platelet derived growth factor D)
- PHGDH (phosphoglycerate dehydrogenase)
- PSAT1 (phosphoserine aminotransferase 1)
- SKAP2 (src kinase associated phosphoprotein 2)
- SLC38A1 (solute carrier family 38 member 1)
- SLC7A1 (solute carrier family 7 member 1)
- SLC7A11 (solute carrier family 7 member 11)
- SLC7A5 (solute carrier family 7 member 5)
- SPINK1 (serine peptidase inhibitor Kazal type 1)
- THBS2 (thrombospondin 2)
- TXNIP (thioredoxin interacting protein)
- VCAN (versican)
- XPOT (exportin for tRNA)
- ZNF586 (zinc finger protein 586)

Down-regulated or lower (39):
- ARHGDIB (Rho GDP dissociation inhibitor beta)
- BNIP3 (BCL2 interacting protein 3)
- CAV1 (caveolin 1)
- CAV2 (caveolin 2)
- CD93 (CD93 molecule)
- CD99 (CD99 molecule (Xg blood group))
- CYP2B7P (cytochrome P450 family 2 subfamily B member 7, pseudogene)
- DBI (diazepam binding inhibitor, acyl-CoA binding protein)
- EFNB2 (ephrin B2)
- ESR1 (estrogen receptor 1)
- FAM107A (family with sequence similarity 107 member A)
- GATA3 (GATA binding protein 3)
- HLA-DRA (major histocompatibility complex, class II, DR alpha)
- HOPX (HOP homeobox)
- IGFBP2 (insulin like growth factor binding protein 2)
- IGFBP3 (insulin like growth factor binding protein 3)
- KRT15 (keratin 15)
- KRT6B (keratin 6B)
- LAPTM5 (lysosomal protein transmembrane 5)
- LCP1 (lymphocyte cytosolic protein 1)
- LMCD1 (LIM and cysteine rich domains 1)
- MAL (mal, T cell differentiation protein (MAL blood group))
- MCAM (melanoma cell adhesion molecule)
- MMP10 (matrix metallopeptidase 10)
- NEDD9 (neural precursor cell expressed, developmentally down-regulated 9)
- PALLD (palladin, cytoskeletal associated protein)
- PAPSS2 (3'-phosphoadenosine 5'-phosphosulfate synthase 2)
- PEA15 (proliferation and apoptosis adaptor protein 15)
- RGCC (regulator of cell cycle)
- RNASE1 (ribonuclease A family member 1, pancreatic)
- RNASE4 (ribonuclease A family member 4)
- SCGB2A2 (secretoglobin family 2A member 2)
- SERPINE1 (serpin family E member 1)
- SRGN (serglycin)
- TAGLN2 (transgelin 2)
- TCF4 (transcription factor 4)
- TFF1 (trefoil factor 1)
- TM4SF1 (transmembrane 4 L six family member 1)
- ZIC1 (Zic family zinc finger 1)
